# A549 INIPARIB 100NM 24H

Organism: Homo sapiens
Source: Enrichr library Sciplex Drug Perturbation Signatures 2025
Set type: genes differentially expressed after treatment with a drug or compound
Resource: https://jaspar.elixir.no/

Up-regulated or higher (500):
CCNI, WDR1, PDE7B, NUP62, PTPRJ, RBM5, DAG1, TXNDC17, CCDC91, MAP1B, TWNK, SLC4A2, RPH3AL, EEF2, HEXA, UBL4A, KIF16B, THOC2, RTN4RL2, BMP6, RPLP1, CLIP1, SMG7, SMAP1, IGF1R,
ZNRF3, LTBP1, IL6ST, CCT2, RRP7A, PEAK1, NOL11, COASY, DDX56, HNRNPD, VKORC1L1, SHCBP1, NDUFB2, MBD4, RPL13A, VIRMA, FAM168B, ARIH1, LPIN1, HMOX2, FBXO16, NRIP1, SUCLG2, UBE2E1, TOB1,
MFHAS1, TOPBP1, FBXO42, FBXL18, RPLP2, YTHDF2, RPS21, SUFU, MORC4, HSPA5, GPR135, KNL1, CHD1, PDS5A, POLR1A, PRDX4, STX8, SMG1, H3-3B, BRI3BP, TIMP2, WDR62, SETD3, EIF5B, TULP4,
TANGO6, PAWR, FBXW11, UTP6, RAB34, HSPA1A, KLHL15, DHX8, GCLM, CCDC9, FAM193A, CANX, CUEDC1, COMMD1, SMARCA5, GNB1, NUCB1, LNPEP, RABL6, NR3C1, RRAS2, CSTF1, ACTN4, PABPC4, VCL,
TPI1, CA12, PSMA3, TADA2A, KPNB1, ZDHHC5, GNAQ, DNAJA1, ANXA1, MKI67, NCAPD2, EHD2, CELSR1, PTCD2, SLMAP, TOMM40, ZNF787, FOXK2, PSMD14, NDUFAF6, OGDH, SH3RF2, KIRREL3, BCAP31, AHNAK2,
RHOBTB1, BCL2L1, TGM2, LRRFIP1, YWHAZ, DDX46, DGKE, CST3, PBX3, MAP4K4, UBA3, GPRC5A, PSMB6, RBL1, SEC13, NUP98, MYO1E, NFIB, GTF2I, PBK, VPS13B, DAND5, TIMP1, DNMBP, SYNM,
TTC19, PKN2, PITRM1, ZNF668, DNHD1, DHX33, NOLC1, NUTF2, JUP, EVA1C, PLXNB2, SERPINE1, EDF1, PRDX1, ZNF638, MBOAT2, PPP1CC, GOLGA3, FRMD5, MBTPS1, PRKCSH, ZFHX3, CLTA, PDXK, ZNF875,
RPL38, CAVIN1, CLIP4, RFX7, RNF216, TRAM1, TOP2A, TOM1L1, FBXO11, DNAJC5, LYRM4, RIC8B, LONP1, SUPT6H, ZZEF1, TRIML2, RPAIN, GAPDH, CDC14A, TMEM230, HOOK3, RHOC, CEP78, DIAPH1, MTDH,
TUBB, KDELR1, MTHFD1L, METTL6, ITGB4, ATP2A2, MIS18BP1, AGO2, SLC25A13, IGF2BP3, ROCK2, WNK1, CALR, KIF4A, CHN1, ARHGAP21, EFNA5, TCF7L2, CDC37, CHD8, ZNFX1, NUDC, DNM1, RBMX, PFN1,
DBT, PKP4, UNC45A, HSP90B1, CNKSR2, SNX9, COX8A, NUFIP2, CCDC88A, HTATSF1, EPS8L2, TUBGCP2, DLGAP3, ZNF106, PDSS2, YWHAQ, PCM1, RPL19, DHRS3, COL18A1, LDHB, CRTAP, NUDT5, TAF15, P2RY6,
EIF3B, LMF2, PHB2, MELTF, SPTBN1, CDC42, RNASE1, ANXA2, ATP2B1, SPG21, NCKAP1, NPRL3, DDX5, DZIP1, JPT1, STAT6, SLC25A16, NFE2L2, SPATS2L, SMOX, ZSCAN5A, DDX6, SLC38A1, UBAP2, KRT81,
UTP20, MAPK14, HSP90AB1, POLE2, NFATC3, FGFR1, CEP55, GALNT14, HEATR5B, FTL, AGR2, GPHRA, HSPG2, MRPL19, ADCY9, RPL27, PTCD3, CAMK2N1, PRRC2C, DHX37, CEP350, AKR1B10, PPP2R5E, TSC22D1, LRRK1,
GON4L, CKAP4, AKR1C2, WDSUB1, MLLT3, RPL15, RPS5, MRPL41, PLP2, USP13, CACUL1, FBXO17, BAZ2A, ARTN, PTRH2, MMP7, ITPK1, ANKMY1, NEDD4L, MYH9, IGFBP4, SERPINB6, FLNA, SCD, ATP6V0E1,
CCDC142, SMG5, HDLBP, LOC112694756, GOLGA4, NXN, ANXA11, CCT4, USP14, UBE2O, CSE1L, TKT, DPYSL2, ANGPTL4, ENO1, CUX1, PARK7, FAF2, GLDC, FTH1, ALDH1A1, SCFD2, SCAMP3, RAB11FIP1, CTSB,
KRT7, ACTG1, AKR1C3, MAP7, CNNM3, RPL28, NT5DC2, PTGES3, PRSS23, LAMB1, PRKDC, CLPTM1, SLC7A5, CYRIB, RPRD2, EARS2, SON, ZNF644, LITAF, SQSTM1, PSMD4, THSD4, DOCK4, CNNM1, LIMD1,
ATP5F1E, RAD51B, GPATCH2, GOLPH3L, KIAA0319L, SLC1A5, TM9SF3, EIF4G1, NDUFS8, ETF1, TMBIM6, CCDC14, KTN1, MRPS23, CARS1, DST, FLNB, CAV1, BDNF, BEND7, SLC25A2, YWHAB, AP1S3, PLS3, VARS1,
NUP88, SWT1, PDIA6, NRP1, GRINA, CD151, MPG, BRCA1, TGIF1, SSR4, TMEM184B, UGDH, FUS, PHF14, NSMCE2, RFWD3, DIP2B, PSMD8, ACBD6, HNRNPUL1, SND1, PAFAH1B1, RSPO3, RNPS1, ITGA6,
ESCO2, E2F6, MAPK9, NPEPPS, GFOD2, RBCK1, IMMP2L, ZFR, NME7, ARHGAP12, KMT2C, DCDC2, ACSL3, FGD6, GLG1, PAXBP1, S100A6, STAT3, SACS, SDC1, BFAR, PKM, DARS2, PLEC, UBXN4,
IMPDH2, RSU1, PTTG1, SERINC5, PTMS, NUP93, PHF20, PSMF1, TSPO, GTF2E2, THADA, ENSA, TNS3, PDE1C, PLEKHM1, REXO2, DGKD, GPS2, SIPA1L3, PITPNA, PPP1R12A, COPS7B, CDC16, EIF3I, SEPTIN7,
NUAK2, UBE2M, ATAD2, AKAP11, KYAT1, ABLIM1, SCLT1, SEMA3C, RSRC2, ABHD3, MUSK, SYNGAP1, JOSD2, IWS1, NRCAM, MYL6, FARSB, MAP3K4, DOCK10, PMEPA1, NTN4, ESYT2, MACF1, BSG, HDAC2

Down-regulated or lower (499):
MEIS2, PLCL2, SUZ12, TBCA, CSNK1A1, RABEP1, SEZ6L2, FTO, SSH2, RAB31, SNRPA1, RAB14, LIMCH1, UTY, TRIP12, SRGAP1, EXT1, SCAF11, PRPF8, FNBP1, FBXL17, GBE1, TANC1, FN1, METAP2,
ADAM17, CLNS1A, USP3, PCSK5, ANK3, HLA-E, PTGES2, SIK2, RPS29, CFLAR, PHACTR4, DNM1L, ALCAM, FMNL2, OST4, TENT4B, MUC5AC, VSIG10, ZNRF1, CADM2, INF2, RPL18, MIER1, SPIDR, UBXN2A,
TTC28, CAMKMT, UBE2E2, CYP20A1, SH2D4A, GCNT2, UBE2H, PCDH9, LGSN, MTREX, GPR39, NKIRAS2, THSD7A, ITPR2, TCF20, KMT5B, VWA8, DDX10, RPS6, PDCD4, BMPR1B, B4GALT5, NSMCE4A, HACD2, EBF1,
UBE3C, HIPK2, APTX, FAM135A, RPL4, POU2F1, SEPTIN11, BPTF, DCBLD2, PIBF1, PPP4R2, PPP3CC, VCAN, KANSL1, EPHX1, HIP1, EXOC6B, TANK, UNC13B, ANXA4, IMMT, DHDDS, CDK13, CAMK2D, TNPO3,
RALGAPA1, CSGALNACT1, EFL1, NT5C2, MBD5, ETFA, SLC6A6, SERPINA2, SYT1, ABTB3, ROBO1, ARL15, SLTM, DMXL2, ESF1, HNRNPA2B1, UBE2R2, FHIT, LTBR, SDCCAG8, MAPKAP1, PLCB4, CPSF2, MAGED1, GLS2,
ARHGEF28, RPSA, PDE4D, ZDHHC9, SF3B1, TTC7A, MYO9B, MBNL1, EP400, RFX3, PSEN1, MLPH, CDC42BPA, NECTIN2, GPX2, PSD3, MAN1A2, MRPL13, PLEKHA1, KDM6A, RAB2B, MYO10, MTUS1, TBC1D2B, PTGS2,
MCU, PTPN18, INPP4B, ARMH3, CNTN1, TXNL1, APP, SMIM44, BCLAF1, MED13L, LARP1B, ASAP1, CNOT10, NCBP3, FGB, LMTK2, CBFA2T2, DENND5B, ANAPC11, HECW1, RERE, TUT4, WDR44, R3HDM1, ITSN1,
MACROD2, RNF217, PPP1R9A, CEP290, RPS16, RSRC1, MKLN1, GPHN, SRPK2, HDGF, GARNL3, TPM1, MBTD1, ARPC2, ADAMTS10, MUC5B, CERS6, R3HDM2, KRT18, DIAPH2, ANKIB1, FYCO1, MDM2, PRKAG1, CMTM8,
RSPH3, USP34, OSBPL6, SHANK2, CPLX2, LGR4, LARGE1, WIPF2, CAMK1D, N4BP2L2, GIPC1, CYSTM1, FGA, BCAS3, EYA4, MSI2, MEF2A, CLASRP, FOXP1, SIRT2, ATE1, LRP11, ERCC6L2, RAB11FIP3, ZSWIM6,
TRIM33, RPN2, TMTC3, LPCAT3, EGLN1, SEPTIN6, XIAP, EIF4G3, PLEKHA5, ZBTB20, PM20D1, ETNK1, MED13, NRG1, BRIP1, POLG2, MAP2K4, DCAF10, NFAT5, PRXL2A, SBNO1, TRAPPC9, PTPRA, CSTPP1, SNTB2,
C5, CCDC57, KIFAP3, ALDH3A1, ALDH3B1, AOPEP, IGSF1, ARRB1, DPM1, MEGF9, DTNBP1, PACS1, SKP1, ARHGAP10, SLC7A11, SLC38A2, SEC23IP, HSP90AA1, NEDD4, DHX32, PON3, STAT5B, CNNM2, NPAS2, ZNF367,
RBM33, ABCC3, VPS53, USP49, THBS1, TNRC6B, WWTR1, MRTFA, SOS1, SECISBP2, SIN3A, DCLRE1C, METTL16, RNF169, TXNRD1, MORF4L2, ARHGAP18, DROSHA, RNF145, KIFC3, DNAAF9, TPR, ZCCHC7, FGD4, PDE8A,
EML4, PRKD2, EPS8, DENND11, AP1G1, USF3, RPL31, TCOF1, AKAP13, PTK2, TAF3, UBE2D2, NPC1, CTCF, PPIB, RASAL2, GOLGB1, RASSF9, CCSER2, WRN, NF1, PLD3, RABAC1, TRA2A, XRCC5,
UBXN7, ATG7, EEF1A1, PIKFYVE, ZMYM4, HIF1A, KDM5A, PPFIBP1, PDIA4, GLIS3, FAM13A, DSTN, TACC1, PDE10A, CRK, HELZ, TGFBR2, UBASH3B, RNF13, SCAF8, NBAS, EDN1, KANK1, CNKSR3, ZFP64,
PBX1, FRMD3, RABGAP1L, PRKCA, GMDS, PDE3A, KMT2E, TBC1D8, IGFBP3, DENND1A, WDPCP, TFPI, DCAF7, ANKRD18A, TBL1XR1, PDZD8, ZFC3H1, DENND4C, SPATS2, DUSP16, TMEM245, ANKS1B, MAP4, PTPRM, SLC23A1,
TP63, ADGRV1, INVS, SPATA6L, SMU1, DNAJC22, JMJD1C, WASL, TCF12, MYO18A, TNFRSF21, CEMIP2, GCC2, PCMTD1, USP32, GPATCH2L, LPGAT1, MLXIP, PLEKHA7, OGA, TSG101, PATJ, ABCC2, PPARA, BIRC6,
AHI1, SIK3, PCED1B, MAML3, TM9SF4, PTGR1, BICC1, RIN3, LARP4B, LCLAT1, AVL9, B4GALT1, TAOK3, TATDN1, RAB10, SFXN5, DYNC1I2, PPDPF, AP2A2, VRK2, PCDHB16, MGLL, OSMR, GABRB3, GSR,
STRN3, POT1, PPP1R12B, DLG1, TRERF1, CLIP2, KYNU, GULP1, PPM1D, SLC36A4, CNTNAP3B, TAOK1, ARID2, CYP24A1, NUMB, SLC35F3, RPTOR, ZNF518A, CHD9, ERC2, ERBIN, PDE4B, GAPVD1, ATP9A, PIP4K2A,
CLDN2, PDLIM5, PPP4R3A, BAZ2B, VPS72, FCHO2, CTBP2, HACD3, CYB5B, CD2AP, PYGL, TBC1D22A, DSPP, KCMF1, PEX14, SMARCA2, KSR1, SLC25A5, TTC27, CP, SBF2, IQGAP1, PARG, CARMIL1, CLU,
KHSRP, CDC25C, BRCA2, ZBTB7A, TMOD3, TMTC2, ZKSCAN1, BMPR2, TNFSF15, ZNF33A, ILKAP, RPS19, EMSY, MAST4, SETBP1, STK24, SMG6, PPARG, ARHGAP26, NAT8, POLK, SSH1, RIN2, ARID4B
